SA-1459481
Homo sapiens, Enrichr library LINCS L1000 Chem Pert Consensus Sigs

Set type: genes differentially expressed after treatment with a drug or compound
Resource: https://maayanlab.cloud/sigcom-lincs/#/Download

Up-regulated or higher (248):
IL13RA2, ADH1B, CHST2, GCH1, PTTG1, SOHLH2, HLA-C, UBL5, LTF, TCN1, POU2AF1, S100A8, OLFML2B, KLF2, KLRB1, TCEA2, DHDDS, ZDHHC4, SERPINA4, TENT5A, BCL11B, CHGB, ZNF281, EPB41L4B, ANXA3,
CRABP1, SORL1, RGS5, RNF130, LPL, DENND5A, CPA3, GANAB, ADH1C, ADAM19, BEX3, CYP27B1, HPX, DNAAF5, CCL5, SDC2, ADIRF, MS4A3, HLA-DQB1, AZU1, EIF4G1, MT1G, MCOLN1, ASCL1, GZMB,
GPR171, CXCL9, NPY1R, TSPAN13, HNRNPM, CD74, HSD17B6, CTSC, PER1, SDC1, G0S2, SLC39A14, CDC25B, GZMK, BTG3, ASPN, IL7R, ELANE, KLF9, PRF1, CEACAM1, RARRES2, TMEM259, CDCA4, PLVAP,
ETS1, FGA, MS4A1, FGFR3, GPC4, CLIC4, BPI, ISCU, FGF13, FUS, F13A1, CXCL13, CST7, BLNK, IFITM3, RIDA, ALDH1B1, IGSF1, CD177, ZFAND5, MTHFD1, CD8A, CTNND1, CTSG, CHEK1,
CXCL12, SPINK4, IFITM1, JCHAIN, AOC3, STK10, TMEM131L, MXD1, GPR183, MYO1B, PHACTR2, SPCS1, MAP7, CCL19, HLA-DPA1, PAN2, NDUFS4, ARHGEF18, CAP1, STOM, MAN2B1, PFN1, FKBP11, RAD50, TENT5C,
SELL, CCL21, PASK, FABP4, MS4A12, TARP, STAP1, C1QA, NELL2, MMP9, CCR7, CARD8, ZG16, OBSL1, C5, ANXA6, ACKR3, SEMA6A, CDA, PAX5, EML4, OS9, ADAMDEC1, RFTN1, EIF3B,
RAD23B, CYP4F3, IRX5, UGT2B15, DUT, TNC, DNAJC1, THBD, DENND1B, SLC27A2, LIPG, ARG1, KIT, SLC46A3, PLIN1, TBC1D9B, MBD2, CXCL14, HNRNPAB, SERPING1, LGALS3BP, ATP2A3, CDO1, BEX1, CA2,
FCER1A, POLR2L, GNAS, EFHD1, PLPP1, CDK4, TPBG, CAMP, TXNL4A, ORM1, CD79A, MPO, GGH, ENTPD1, MKNK2, LYZ, ENPP2, TWIST1, CD27, U2AF1, MARCKS, NDUFA7, NUDT1, LARP1, FGL2,
PURA, PLEK, PRTN3, TCF7L1, PCSK6, SOX11, CRIP2, UGT2B17, SLC25A15, GSTA1, CSF2RB, MUC2, FXYD6, USP11, SERPINA3, TAF15, DEFA4, PDIA3, GPI, DNMT1, HMGCS2, PRMT1, CEACAM8, DAAM2, DCPS,
ACTN1, SLC16A1, CYTIP, CKB, RPA3, AQP1, SELENOP, RNF167, LECT2, CEBPZ, ITK, ACTB, SELP, F9, MT1X, GPM6B, MT1E, GNA13, CLC, RIC8A, DNAJA3, PBX3, DNASE1L3

Down-regulated or lower (247):
ABCC4 ABLIM1 ACSL3 ADAM9 ADAMTS1 ALDH1A1 ALDH1A2 ALOX5 AMIGO2 AOC1 APLP2 APOBEC3G APOD ARHGAP29 ARHGEF3 ASRGL1 ATF3 ATP2B1 B4GALT4 BCL2L1 BCL3 BHLHE41 BICD1 BIK BIN1
CALHM2 CAMK2N1 CAPN2 CASP10 CCL20 CD9 CDH6 CEMIP CEP55 CFI CHL1 CHN2 CLDN10 CLIC5 CLNS1A COG5 COL1A2 COL6A3 COLEC12 CRIP1 CRYBG1 CX3CR1 CXCL8 CYBA DAAM1
DAB2 DCN DEGS1 DHRS2 DIP2C DNAJB1 DOK5 EIF5A ELF3 ELF4 ELK3 EMP1 EMX2 EPN2 EPS8 ERBB4 EVI2A F2RL1 FABP7 FAR2 FLG FN1 FOLR1 FRMD4B GALNT6
GATA6 GDF15 GMPR GRAMD1C GSTP1 HDAC9 HGF HMG20B HMOX1 HOPX HOXB7 ICAM1 ICAM2 IDH1 IFI16 IFI6 IFNAR2 IFT57 IL10RB IL15 IL1R1 IL20RA KCTD12 KCTD5 KDELR3
KLF10 KLK10 KLK11 KLK2 KLK3 KLK5 KLK6 KLK7 KLK8 LACTB2 LCN2 LGALS3 LGR5 LIF LTBP3 LYPD1 MANSC1 MAST4 MB MDK ME1 MEIS1 MFHAS1 MLF1 MME
MMP7 MORC4 MPC2 MPP1 MRPL48 MRPS16 MSLN MSR1 MTERF3 MUC16 MXRA5 MYRF NDP NECTIN3 NEDD9 NEU1 NFE2L3 NID2 NINJ2 NKX3-1 NPAS2 NQO1 NT5E NTS NUDT4
OAT OPLAH OPTN ORC5 PALMD PARP2 PCTP PDLIM5 PDZK1IP1 PERP PLA2G15 PLCB1 PLIN3 PLLP PPFIBP1 PRAME PRKCI PRPF4 PRSS21 PRUNE2 PTGS1 PTN PYROXD1 RAB6A RAI2
RAMP1 RARRES1 RCBTB2 RDH11 RFC2 RFK RHOBTB1 RIN2 RNF128 RPS6KA2 S100A6 SCGB1D2 SCGB2A1 SEMA3C SEMA5A SERPINB2 SERPINB6 SGMS1 SH3TC1 SLC16A4 SLC16A5 SLC16A6 SLC48A1 SLC4A4 SLC7A11
SLN SMS SNAP25 SOAT1 SPON1 SPON2 SRPX2 SSPN SST STXBP6 SULF1 SYNJ2 TACSTD2 TBC1D8 TBL2 TBPL1 TCEAL1 TCEAL9 TCIM TDRD7 TFPI2 THAP12 TIPARP TM4SF1 TM6SF1
TMEM100 TMEM14B TMPRSS3 TNFAIP2 TNFRSF1A TOP2A TPPP3 TRIM16 TRIM38 TSPAN14 TSPAN6 TSPAN8 TSPO UCHL1 UPK3B WFDC2 WIF1 WSB1 YBX3 ZBED2 ZFPM2 ZKSCAN1
